# TUG1 experiment 4

Organism: Homo sapiens
Source: LncRNA2Target, expression changes after lncRNA knockdown or overexpression

Genes that go up (1513):
ABCA1, ABCB6, ABCG2, ABHD12, ABHD15, ABHD17B, ABHD17C, ABHD3, ABI1, ABT1, ABTB3, ACER3, ACOX1, ACP5, ACSL5, ACTA2, ACTL6A, ACTR1A, ACVR1, ACVR2B, ADA, ADAM12, ADAM17, ADAM9, ADAMTS9,
ADAP2, ADGRA3, ADGRE5, ADGRG1, ADIRF, ADNP, ADPRH, ADTRP, AEN, AFAP1, AFG2A, AGAP2-AS1, AGGF1, AGO4, AHRR, AK9, AKAP13, AKAP8L, AKNA, AKR1B10, AKR1C1, AKR1C2, AKR1C3, AKT1S1, ALG9,
AMMECR1, AMPD3, ANAPC16, ANGPTL2, ANKRD10, ANKRD37, ANKRD46, ANKRD52, ANKZF1, ANLN, ANP32B, ANP32E, ANXA1, ANXA2R, ANXA4, AP1G1, APAF1, APCDD1L, APH1B, APOBEC3B, APOL3, APOL6, APOLD1, AQP11, AQP3,
ARHGAP1, ARHGAP18, ARHGAP28, ARHGAP42, ARL4C, ARL6IP5, ARRB1, ARRDC2, ARRDC3, ARSI, ARSL, ASB8, ASF1A, ASF1B, ASPM, ATAD1, ATAD2, ATF7IP, ATG12, ATG9A, ATL2, ATL3, ATMIN, ATOH8, ATOSA,
ATP10D, ATP23, ATP6V0D1, ATP6V1B2, ATXN1, ATXN1L, ATXN7L3, AUH, AURKA, AURKB, B3GALT4, BACH1, BAMBI, BARD1, BASP1, BAZ2B, BCL2L12, BCL2L13, BCL3, BFSP1, BHLHE40, BHLHE41, BHMT, BID, BIRC3,
BIRC5, BLM, BLOC1S4, BLOC1S6, BLTP3A, BLVRB, BMAL1, BMF, BMP2K, BNIP2, BNIP3L, BOLA1, BORA, BORCS6, BRCA1, BRD8, BRIP1, BTBD3, BTD, BTG2, BUB1, BUB1B, BUD13, BZW2, C11orf71,
C12orf60, C12orf76, C17orf58, C1D, C1orf174, C1orf198, C1QTNF6, C2orf69, C3, C3orf38, C4orf36, C4orf46, C5orf15, C5orf34, C6orf120, C8orf48, C9orf40, CA12, CADM1, CALHM5, CALHM6, CANT1, CAPG, CAPN7, CARD10,
CARD6, CARD8-AS1, CASP6, CASP7, CASP8, CASTOR1, CAT, CBFB, CBLB, CBX6, CCDC15, CCDC150, CCDC18, CCDC28A, CCDC30, CCDC32, CCDC71L, CCDC78, CCDC80, CCDC82, CCL2, CCNA2, CCNB1, CCNB2, CCND2,
CCNE1, CCNE2, CCNF, CCNG1, CCNG2, CCNT2, CCNY, CCRL2, CD164, CD276, CD5, CD55, CD68, CD69, CD99, CDA, CDC14B, CDC20, CDC23, CDC25B, CDC25C, CDC34, CDC42EP4, CDC45, CDC6,
CDCA2, CDCA3, CDCA4, CDCA5, CDCA8, CDK1, CDK2, CDK5RAP2, CDK6, CDK8, CDKN1B, CDKN1C, CDKN2AIP, CDKN2B, CDKN2C, CDKN3, CDS2, CDSN, CDT1, CDYL, CEBPD, CEL, CELF1, CEMIP2, CENPA,
CENPC, CENPE, CENPF, CENPH, CENPI, CENPK, CENPL, CENPM, CENPN, CENPQ, CENPS, CENPU, CENPW, CENPX, CEP128, CEP15, CEP20, CEP295, CEP43, CEP55, CEP63, CEP76, CEP78, CEP83, CEP85,
CEP89, CETN1, CHAF1A, CHASERR, CHD7, CHFR, CHORDC1, CIB1, CIDEB, CILK1, CIP2A, CKAP2, CKAP2L, CKS2, CLDN11, CLDN12, CLN8, CLP1, CMTM3, CMTM6, CMTM7, CNIH3, CNN1, COL1A1, COL1A2,
COL24A1, COL3A1, COL4A1, COL5A1, COLEC12, COMMD1, COMMD5, COPS7A, COPZ1, COXFA4, CPA4, CPAP, CPEB2, CPM, CPNE2, CREB1, CREBBP, CREBRF, CRIP2, CRIPT, CRYAB, CSE1L, CSF1, CTDSP1, CTDSPL2,
CTPS2, CTR9, CUTALP, CUTC, CXCL1, CXCL2, CXXC5, CYB5D2, CYBRD1, CYP1A1, CYP1B1, CYP2R1, CYRIA, CYTH1, DAAM1, DACT1, DBF4, DBP, DCAF12, DCAF5, DCLRE1B, DCTN5, DCUN1D1, DDB2, DDIAS,
DDX39A, DDX3X, DDX3Y, DEDD, DENND2D, DENND6A, DEPDC1, DEPDC1B, DEPDC7, DEPP1, DHRS3, DHRS7B, DHTKD1, DHX32, DIAPH3, DIRC3, DISP1, DKC1, DLGAP5, DMAC2, DNAAF9, DNAI3, DNAJB4, DNAL4, DNMBP,
DNMT3B, DOCK10, DONSON, DPY19L1, DPYSL4, DSG2, DSN1, DTL, DTWD1, DTYMK, DUSP10, DUSP12, DUSP16, DUSP18, DUSP2, DUT, DYRK2, DYRK4, E2F8, E4F1, ECSIT, EDEM3, EFCAB11, EFCAB14, EFHD2,
EFNA4, EHD1, EIF1AD, EIF2AK3, EIF4E2, EIF4E3, ELAC1, ELAVL4, ELF2, ELF4, ELMOD2, EMSY, ENG, ENTPD6, ENTPD7, EPB41, EPM2A, EPN2-IT1, ERCC6L, ERMP1, ERO1A, ESCO2, ESPL1, ESYT2, ETAA1,
ETS1, ETV6, EVI2B, EVI5, EXO1, EXO5, EXOC5, EZH2, FAABTP, FADD, FAM110B, FAM111A, FAM117B, FAM171A1, FAM20C, FAM222B, FAM228B, FAM234A, FAM241A, FAM43A, FAM89B, FANCC, FANCD2, FANCF, FANCG,
FANCI, FAP, FAR2, FAXDC2, FBXL12, FBXL16, FBXL4, FBXL7, FBXO32, FBXO33, FBXO45, FBXO5, FBXO8, FBXW7, FCHO2, FEM1C, FEN1, FERMT2, FHIP2A, FIGNL1, FIRRM, FKBP5, FKRP, FLI1, FLVCR2,
FNDC10, FNIP2, FNTA, FOCAD, FOXF2, FOXM1, FOXP1, FRAT2, FRMD8, FSD1L, FUBP1, FUT4, FZD1, FZD4, FZD5, G0S2, G2E3, GAB1, GABPB1-IT1, GALM, GALNT10, GALNT2, GALNT5, GALNT7, GAREM1,
GARIN1A, GATA6, GBE1, GBP2, GCC2, GCH1, GDPD5, GEMIN5, GGA1, GID4, GID8, GIMAP2, GINS1, GINS2, GINS3, GINS4, GLCCI1, GLI3, GLRX5, GLT8D1, GMFB, GMPPA, GNA12, GNA13, GNB4,
GNG12, GOLT1B, GPATCH2L, GPATCH3, GPER1, GPN2, GPR137B, GPR37, GPSM2, GPX3, GPX7, GSDMB, GSEC, GSN, GSTA4, GSTCD, GTF2E1, GTF3A, GTF3C5, GTSE1, GUCD1, GUCY2D, GXYLT2, H1-0, H2AJ,
H2AX, H2AZ1, H2BC21, H3C4, H4C3, H4C8, HACD4, HAUS6, HAUS7, HBP1, HCST, HDAC1, HDHD2, HECA, HEG1, HELLS, HENMT1, HERPUD2, HEXD, HGSNAT, HHEX, HIC2, HINFP, HINT3, HJURP,
HLA-DOB, HLX, HMBOX1, HMGB1, HMGB2, HMMR, HOPX, HOXA1, HOXA10, HOXA5, HOXB4, HRCT1, HSD17B11, HSD3B7, HSPA1A, HSPB2, HTATIP2, HTR2B, HYLS1, ICAM1, ICE2, ID2, ID3, IDH1, IDH2,
IDNK, IFI16, IFIT2, IFT88, IGF2BP3, IGIP, IKBKE, IL10RB, IL13RA1, IL15, IL1R1, IL32, IL6R, IL7, ILF3-DT, IMPDH1, INA, ING4, INIP, INPP5A, INTS2, IPO5, IPPK, IQCE, IQGAP1,
IRAK1BP1, IRF1, IRF2, IRF2BP2, ISCA1, ITGAV, ITGB3, ITGB3BP, ITGBL1, ITPRIPL2, JADE3, JAG1, JARID2, JDP2, JPT2, JUP, KANSL1, KAT8, KBTBD4, KBTBD6, KBTBD7, KBTBD8, KCNC4, KCNE4, KCNE5,
KCNJ2, KCNK6, KCNN4, KCTD12, KDM2B, KDM3A, KDM4B, KDM5B, KDM5D, KIF11, KIF13B, KIF14, KIF15, KIF18A, KIF18B, KIF20A, KIF23, KIF2A, KIF2C, KIF3B, KIF4A, KIFAP3, KIFC1, KLF11, KLF13,
KLF9, KLHDC2, KLHDC3, KLHL24, KLHL26, KLHL28, KLHL3, KLHL36, KLRG1, KMT5A, KNL1, KNSTRN, KNTC1, KPNA2, KRABD1, KRT15, KRT19, KTN1, KYNU, L3MBTL3, LACC1, LAMA4, LAMB1, LAMB3, LAMC1,
LAPTM4A, LAS1L, LBR, LCORL, LCP1, LDB2, LDLR, LEPROT, LIN9, LINC00294, LINC00526, LINC00865, LINC00900, LINC00963, LINC01003, LINC01210, LIPA, LMBR1L, LMLN, LMNB1, LOC100128361, LOC100287896, LOC100505501, LOC100505912, LOC100506870,
LOC100653021, LOC100996592, LOC153684, LOC554206, LOC646903, LOC728024, LOC728485, LOC93622, LOX, LPAR6, LPCAT3, LRIG2, LRIG3, LRP11, LRP4, LRR1, LRRC23, LRRC57, LRRC8E, LRRFIP2, LRRIQ3, LRRTM2, LRSAM1, LSM3, LSM4,
LUC7L, LY96, LYPLA1, LYRM1, LYRM4, LZIC, M6PR, MACO1, MAD1L1, MAD2L1, MAFB, MAMDC2, MAML1, MAML3, MAN1A1, MAP3K1, MAP3K14, MAP3K2, MAP3K3, MAP3K4, MAP4K5, MAPK11, MAPKAP1, MAPRE1, MARCKS,
MARCKSL1, MARK3, MASTL, MAU2, MAZ, MBD6, MBP, MBTD1, MC1R, MCFD2, MCM10, MCM2, MCM5, MCM7, MCM8, MCUB, MDFIC, MEAK7, MECOM, MED20, MEDAG, MEG3, MEGF6, MEIS2, MELK,
MEX3A, MEX3B, MEX3D, MFAP3, MFSD1, MFSD11, MGAT2, MGME1, MICALL1, MICB, MIR31HG, MIR4458HG, MIS18A, MIS18BP1, MKI67, MKNK2, MLLT6, MMD, MMP12, MND1, MOB1A, MOB2, MOCS2, MOGAT2, MORC3,
MORF4L2, MOSPD1, MPDU1, MPST, MRPL50, MRPS6, MSH2, MTCL1, MTF1, MTF2, MTFP1, MTFR2, MTMR6, MTO1, MTR, MTUS1, MXD1, MXD4, MYLIP, MYO6, NAA35, NAA80, NADK, NADK2, NARF,
NATD1, NAV2, NCAPD2, NCAPG, NCAPG2, NCAPH, NCBP2AS2, NCK1, NCK2, NDC1, NDC80, NDE1, NDUFA5, NECAP2, NECTIN2, NEFM, NEIL3, NEK2, NEK6, NET1, NFATC3, NFE2L1, NFE2L2, NFE2L3, NFKBIA,
NHLRC3, NID2, NIPAL3, NMI, NMRAL2P, NOD1, NOSTRIN, NPEPPS, NPFF, NPHP4, NPM2, NR2F2, NREP, NRP2, NSD2, NT5DC2, NUDT12, NUDT21, NUF2, NUP107, NUP153, NUSAP1, NXPE3, OARD1, OBI1,
ODF1, OIP5, OPN3, ORAI1, ORC6, ORMDL3, OSBPL10, OSR1, OTUB2, P3H1, P4HA2, PAG1, PAN2, PAPPA, PAPSS2, PAQR8, PARP8, PARPBP, PASK, PAXIP1-DT, PAXX, PBK, PCBD2, PCDH9, PCDHB14,
PCGF3, PCLAF, PCMTD1, PCMTD2, PCNA, PCNP, PCTP, PDCD1LG2, PDCD4, PDCL, PDE7A, PDE8A, PDGFA, PDIA5, PDIK1L, PDXDC1, PEAR1, PELI1, PER2, PEX11B, PGBD3, PGBD5, PGD, PGGT1B, PHACTR4,
PHF19, PHIP, PHLDB2, PHLPP2, PID1, PIEZO2, PIGC, PIGK, PIGL, PIK3C2B, PIK3IP1, PIK3R3, PIMREG, PKDCC, PKIB, PKMYT1, PLA2G4A, PLA2G4C, PLAC8, PLAG1, PLAGL2, PLD1, PLEK2, PLEKHA8P1, PLEKHF1,
PLEKHG4, PLEKHH1, PLIN3, PLK2, PLK4, PLOD2, PLP2, PLPP1, PLPP3, PLPP4, PLXND1, PMCH, PMEPA1, PMF1, PNPLA3, PNRC1, PNRC2, POLD3, POLE2, POLQ, POMP, POPDC1, POPDC3, PPARA, PPAT,
PPIC, PPIH, PPIL1, PPM1B, PPM1D, PPP1CB, PPP1R14A, PPP1R15B, PPP1R3B, PPP1R3C, PPP1R3D, PPP2R1B, PPP3CB, PPP4R1, PPP4R3A, PPP6R3, PRAG1, PRC1, PRDM2, PRIM1, PRKCH, PRMT3, PRMT6, PRR14L, PRR5L,
PRRC2C, PRRX2, PRSS12, PRUNE1, PRUNE2, PSD3, PSKH1, PSMB2, PSMC3IP, PSMD7, PTEN, PTGER2, PTGR1, PTGR3, PTPA, PTPN22, PTPRG, PTRHD1, PTTG1, PTTG1IP, PTX3, PURA, PXYLP1, QDPR, RAB11FIP1,
RAB27B, RAB40B, RAB8B, RAC2, RACGAP1, RAD51, RAD51AP1, RAD54B, RAD54L, RAP2B, RASD2, RB1, RBBP6, RBM24, RBM43, RBM47, RBM48, RBM7, RCAN3, RCC2, RCE1, RCHY1, RDH10, RDX, REEP4,
RELN, RESF1, RFC2, RFC3, RFC4, RFC5, RFX7, RHBDD2, RHNO1, RHOBTB1, RHOG, RHOJ, RHOT1, RHOU, RIOK3, RMI1, RMI2, RNASE4, RNASEH2A, RNF13, RNF135, RNF141, RNF144B, RNF146, RNF169,
RNF187, RNF2, RNF24, RNF26, RNF34, RNF38, RNF44, RNFT1, RO60, ROR1, RORA, RPA2, RPIA, RPL27A, RPL39L, RPS27L, RRAS, RRAS2, RREB1, RRM2, RSBN1L, RSPH3, RTL6, RUBCN, S100A10,
S100A3, SAC3D1, SACK1D, SAMD11, SAMTOR, SATB1, SCAF11, SCG2, SCLT1, SCYL2, SDCBP, SDHAF2, SELENOW, SEMA4B, SEPHS1, SERPINH1, SERTAD3, SERTAD4, SESN1, SESN2, SESN3, SETD7, SF3A2, SFR1, SFT2D1,
SFT2D2, SFXN1, SGK1, SGO2, SGPL1, SGPP1, SH2D4A, SH3D19, SH3KBP1, SH3YL1, SHANK3, SHCBP1, SHMT2, SHTN1, SIAE, SIAH1, SIAH2, SIGIRR, SIRT1, SIRT4, SIX1, SKA1, SKA3, SLC12A8, SLC16A1,
SLC16A4, SLC17A5, SLC1A4, SLC25A36, SLC25A40, SLC25A45, SLC29A3, SLC2A3, SLC30A1, SLC35A1, SLC35A4, SLC35D2, SLC35F5, SLC37A2, SLC38A7, SLC40A1, SLC41A2, SLC41A3, SLC43A3, SLC66A3, SLC6A6, SLC7A2, SLC8B1, SLC9D1, SLCO2B1,
SLF1, SLFN12, SLK, SMAD6, SMAP2, SMARCA5, SMARCD2, SMC2, SMC3, SMC4, SMCO4, SMYD2, SNAI2, SNAP23, SNHG5, SNN, SNRK, SNRPB2, SNX18, SNX5, SOCS1, SOCS7, SOD2, SOS2, SOX11,
SOX4, SP140L, SPA17, SPAG5, SPAG7, SPART, SPATA2, SPC25, SPCS3, SPEN-AS1, SPIN4, SPNS1, SPPL2A, SPTLC3, SRD5A1, SRF, SRFBP1, SRPX, SS18, SS18L1, SSBP2, SSPN, ST6GALNAC2, STAM2, STAT3,
STAT6, STAU2, STIL, STK38, STK40, STMN3, STOML1, STRIP2, STRIT1, STX17, STX3, SUGT1, SUMF1, SUV39H2, SWAP70, SYNJ2, SYNPO, SYNRG, SYPL1, SYS1, SZRD1, TAB2, TACC2, TACC3, TADA2A,
TAF11, TAF1A-AS1, TAF3, TAF5, TAFAZZIN, TAGLN2, TBC1D13, TBC1D2B, TBX3, TCEANC2, TCF19, TCN2, TCP11L1, TDP1, TENT5A, TENT5B, TES, TET2, TFDP1, TFDP2, TFPI, TGFBR2, TGFBR3, THAP11, THNSL2,
TIGD1, TIGD7, TJP1, TK1, TKFC, TLE1, TLE4, TM9SF2, TMBIM6, TMCO1, TMEM100, TMEM101, TMEM117, TMEM123, TMEM135, TMEM168, TMEM17, TMEM171, TMEM245, TMEM254, TMEM267, TMEM51, TMEM53, TMEM87B, TMEM97,
TMPO, TMSB15A, TMT1A, TMX1, TNC, TNFAIP8, TNFRSF10B, TNFSF15, TOP2A, TOP2B, TOPBP1, TOR2A, TP53, TP53I11, TP53INP1, TPGS1, TPK1, TPP2, TPRKB, TPX2, TRAF1, TRAF3, TRAFD1, TRAIP, TRANK1,
TRHDE, TRIB2, TRIM23, TRIM25, TRIM26, TRIM32, TRIM45, TRIM52, TRIM69, TRIP13, TSHZ1, TSLIG3A, TSPAN14, TSTD2, TTC19, TTC23, TTC29, TTC39C, TTK, TTLL1, TTTY15, TUBBP5, TUBD1, TULP3, TUNAR,
TWIST1, TWIST2, TXLNA, TXNIP, TYMS, TYW3, UBE2C, UBE2D4, UBE2T, UBN2, UBR3, UBTD2, UCHL5, UCP2, ULBP3, URB1-DT, URI1, USP1, USP21, USP3, USP40, USP6NL, VAMP5, VAMP8, VANGL1,
VASH1, VCAM1, VNN1, VPS25, VPS4B, VPS54, VRK1, VTA1, WASF1, WBP11, WDFY1, WDHD1, WDR41, WDR70, WDR91, WEE1, WIPF1, WNT5A, WSB2, WTAP, XRCC4, XXYLT1, YIPF4, YPEL2, YRDC,
YY1, ZBED4, ZBED5, ZBTB18, ZBTB34, ZBTB39, ZBTB43, ZBTB47, ZBTB5, ZBTB8A, ZC3H12A, ZC3H12C, ZC3HAV1, ZCCHC10, ZCCHC24, ZCCHC3, ZDHHC2, ZDHHC8BP, ZFAND3, ZFP36L1, ZFP62, ZFP90, ZFYVE1, ZGRF1, ZNF106,
ZNF107, ZNF134, ZNF135, ZNF136, ZNF138, ZNF140, ZNF146, ZNF184, ZNF195, ZNF2, ZNF200, ZNF217, ZNF22, ZNF227, ZNF253, ZNF254, ZNF264, ZNF266, ZNF267, ZNF268, ZNF300, ZNF35, ZNF362, ZNF384, ZNF395,
ZNF41, ZNF426, ZNF43, ZNF436, ZNF440, ZNF462, ZNF510, ZNF559, ZNF564, ZNF565, ZNF569, ZNF615, ZNF618, ZNF627, ZNF652, ZNF667, ZNF675, ZNF678, ZNF680, ZNF697, ZNF700, ZNF74, ZNF75A, ZNF783, ZNF789,
ZNF823, ZNF85, ZNF850, ZNF875, ZNF91, ZNF92, ZNF93, ZSCAN29, ZSWIM7, ZWILCH, ZWINT, ZXDA, ZXDB

Genes that go down (1303):
TDRD7, EYA3, SNTB1, SMARCA4, TGFB1, SARM1, DDX10, GTPBP4, RRM1, POP5, TUBGCP4, STX12, SELENOH, FUT2BP, B3GNT2, TP53I13, ERCC3, NSUN2, TMEM129, DDAH1, FAM107B, SNX27, SNHG8, PITPNC1, MAP4K2,
SNX9, PDP2, SLC6A8, KICS2, TXNDC15, DNAH14, ZUP1, MCCC1, MRGPRF, MFF, EPHA4, PSME3IP1, KHDRBS3, ARHGAP29, NEO1, KCTD4, MED13, LIG3, PRNP, IGFBP4, LOC100506548, LPCAT2, SYT1, TRIM6, LPXN,
COMMD8, PITPNB, SEMA6A, NBEA, RPRD1B, ZNF805, TOMM20, GRIN3B, CALM1, PCK2, TRIM4, NDRG4, KHSRP, PLCB1, MRPL13, GCDH, GNPTAB, CXorf38, STOML3, PEX3, ZNF365, SLX4IP, STK17A, BCL2A1, NAMPT,
SLC8A1-AS1, RASGRF2, NOL10, KCNJ5-AS1, MAPRE3, TTL, TNFRSF11B, PTGS2, SLITRK5, GLT1D1, TM9SF3, EIF2B1, MAP1B, INSC, CNOT11, OSTC, TCEAL7, ANTXR1, KLHL18, FAM20B, MED28, SPP1, RGS20, DIMT1, GNL3,
THY1, FBXO9, ITPKB, XYLT1, PELI3, WDR43, ENDOD1, PLCXD1, COLGALT2, B3GAT3, ARL6IP1, STXBP4, ATP9A, GABBR2, ZNF174, ITPRIP, B4GALT5, TXNRD2, PFKM, ASB5, ENTR1, BEST1, VEGFC, SERP1, ARHGEF18,
KAT2B, STX16, MRPL32, CINP, ILRUN, GXYLT1, ELOVL6, HTRA2, LINC00161, GFPT2, KCTD20, C2CD2, PAK2, CD274, UBAC2, GGCT, CRY1, CCDC17, MIPEP, ADM, ALDH5A1, WBP1L, TBP, NTM, VMA21,
HEATR1, SLC1A1, PTCD3, SLC4A7, PET117, GMEB1, LPIN1, GPR155, NR1H2, SEMA6D, MAP6, ASH2L, VPS11, TDRP, CHN1, GIGYF2, STEAP1, CYB561D2, UHRF2, DKK1, GPRC5D-AS1, UQCC1, CERS1, COXFA4L3, POLDIP2,
ANKRD49, EEF1A1, ATP2A2, NOL9, CHRNA1, NEXN-AS1, MZT1, PCBP2, DIS3, STIM2, P3H2, YAP1, OXCT1, ARF1, CAV3, UBE2D3, SV2A, SELENBP1, SHOC2, NMRK1, FGF7, CDC42BPB, SGTB, S1PR2, ANGPT1,
CAND2, MREG, MOSMO, SLC20A2, WARS2, EIF1, SLC14A1, CRISPLD2, PDCD2, KHNYN, NOTCH3, MAP4K3, TUBGCP3, MMGT1, ACYP1, SLC39A6, RAP2C, SAMD8, MSANTD4, PDE5A, KLF5, YTHDF2, VWA5A, MSL2, IDH3A,
ASNS, SOCS2, ABI2, IARS1, TUG1, SUGCT, SCG5, AAGAB, LARP4, RNF20, CTSC, LOC100507557, SH3RF3-AS1, DGKA, NIPSNAP3A, EHD3, NOG, LAMTOR4, LCE2B, FDX1, ELAC2, FOXJ3, PWP1, ACP6, TIMCC,
CSDC2, TMEM158, TBC1D2, ERICH5, ASAP2, MANEA, EPHB1, WWP2, ELOVL4, TENT4B, BCKDHB, DOCK9, STEAP1B, BAZ1B, ARHGDIB, MAGI2, ADAMTS5, THBS1, IL11, SLC9A7, LIMA1, DRP2, WASF3, ARV1, DGLUCY,
CBR4, CEND1, TOP1MT, RAI14, ATP6V1H, NIPSNAP1, ADAMTSL4, SLC7A6OS, TRMT10C, MMP10, NAA30, NECAP1, MBTPS2, NEU1, FRMD8P1, SEMA3B, DHX37, DNAJC18, WNT11, STK38L, PIAS3, DDX47, ZNF275, GINM1, EXOSC1,
DOK1, CHM, SMIM14, FRS2, IL24, ZMYM3, SH3RF1, DYNLT3, SRXN1, TMEM208, TXNDC11, AKT3, FBXO21, KCNJ8, OR10A5, RBM26, TMEM234, TAP2, PLAU, ARHGEF10, LINC02035, ASPH, PAQR7, CD2, SCOC,
GPR68, PVR, TMEM161B, ACADS, TREX1, ATG101, SCARF2, QTRT1, MESD, PPP3R1, BTN2A2, SYNC, PRKACB, SLC39A9, BDNF, RPS6KA6, FICD, LAMP1, PTS, COG1, C1QBP, SDHAF1, PTPN12, ZFC3H1, GRPEL1,
CHCHD4, ATP6V1A, NOP14, HABP4, RASA1, PPARD, SLC16A3, NUDT2, FAM120A, UST, ACP3, PDSS2, TMOD2, TRPA1, CHAC1, SLC15A4, DMTF1, PLPPR4, TRPC1, TNS1, PLEKHB2, ZCCHC12, USP11, AGK, PPP1R15A,
MICAL2, CLDN1, RBMS3, VPS33B, IRAK1, FABP3, STMN1, KRTAP4-12, STRN3, FGD4, C8G, GOT1, CNTNAP1, TTC33, R3HDM1, ASB3, DUSP14, TRMT13, UBASH3B, PRIMPOL, CAMTA2, SLC25A33, TMEM260, MRPL16, PUS1,
XDH, ZMYND11, PHOSPHO2, TMEM248, FLNC, SYT16, SURF1, STYK1, EML1, MSRB3, TTC7B, DENND2A, PHLDB1, HHIPL2, DACT3, THEMIS2, AIG1, ULK3, NUP43, EIF2AK2, CHD1L, B4GALT7, ELL2, LTAP1, SLAIN2,
XPNPEP1, OSBPL11, PRRG1, GOLGA5, FGL2, INTS6, SLC6A15, SNAPC1, EMP1, SLC16A2, PDCD2L, SEPHS2, CTPS1, TAGLN, MMAA, HSPB7, CCDC89, PPP1R13L, MGLL, TRMU, NPW, UBA5, FOSL1, EIF4G3, KRT33B,
YIPF6, CDR2L, QNG1, CCDC91, GMNC, SALL1, PBLD, C16orf46, GZF1, ENPP4, ANKRD35, GLRX, COQ5, SKP2, TARS2, DCAF13, MCTP1, UFM1, CLCN5, TTC12, SEL1L3, MFSD8, LMO7, AKAP12, NDRG3,
NCKIPSD, L2HGDH, ERC1, CAMLG, TSC22D3, ME1, SETX, CHURC1, FFAR2, KRTAP1-5, LINC00849, LINC00968, PMS2P1, GNAI1, YPEL5, HSBP1L1, CAMK2D, BRD3OS, PRKG1, ZNF512, BTG3, TRIM33, CPEB4, PKD2, COQ6,
POLR1C, SH3PXD2B, MINPP1, TSFM, FAM221A, RAP2A, UXS1, TNFRSF19, RANGRF, CBLN2, PRELID2, IL4R, CYP2U1, FAM114A1, S100PBP, ZYX, PHLDA1, TBC1D9, PRRT3, TMEM25, METTL8, SERINC3, SMNDC1, NOL6, LARGE1,
RGS3, NDUFC2, LINC02901, GSTT1, RUFY3, PNKP, BBS4, PLCB4, LYRM2, KPNA3, SPSB2, MIEN1, RBM23, VPS4A, ARPP19, SLC22A4, KPNA1, PPIA, TBX2, ATP6V1C1, PKN1, THAP6, PTGS1, SLC25A11, NFASC,
RIDA, PEX13, LAPTM4B, LXN, PMAIP1, CYB5D1, XIAP, TEK, FSTL3, NANP, ETHE1, ABHD11, RXRA, CEP120, LRCH2, PGS1, NRIP3, BYSL, MME, MIMS2, UBE2I, TANGO2, SEH1L, TNKS2, CFAP36,
MYLK, EIF1AX, LETM1, MYBL1, LAP3, COL12A1, FKBP1A, ZNRD2, AP1M2, FER, ADAMTS1, XPO5, ACTN1, RCBTB2, PTAR1, NSG1, NRAS, MLF2, TLCD1, CLMP, FDFT1, RNF41, PTER, TRAK1, IFFO1,
LRRN4CL, CORO2A, SYNPO2, PRPF31, TCF25, FBLN5, SEL1L, SPRY4, RASSF3, KDSR, LRATD1, CLEC2B, KITLG, KIAA1191, HPS5, SYNE3, PPP2R5A, CRABP1, STC1, EDIL3, LDAF1, EFEMP1, DUSP1, BET1, WNT16,
DDIT3, ZBTB22, MRPS9, CTNS, PDE12, SP2-AS1, HOMER1, FGF2, CSGALNACT2, CHL1, PBX3, HOXB-AS3, VPS36, ITK, ZDHHC21, PRKG2, MRPL38, SYNPO2L, MIB1, ZCCHC9, ECI1, TMEM39A, BMPER, CETN2, ALDH9A1,
ATF6, VAMP2, UNC13B, ANKRD34A, KIAA0232, CLIP3, TMX4, SEMA3A, ATP2B1, OGFRL1, RHBDD1, DDIT4L, GAR1, NAXE, DLD, RALA, STOML2, TGM2, TMEFF2, FAM117A, PSTPIP2, LYSMD3, EXTL2, GMPR2, MAGED2,
PCGF2, CAMK1, SPRING1, CENPT, METTL9, CIAO1, HNRNPAB, PSMC2, SGMS1, REEP2, OPA1, ARHGEF40, MTIF2, DNAJC15, HSPA12A, TMTC1, STAMBPL1, TMEM185B, BCL2L1, BEX1, INMT, CBX3, TFAM, LYAR, NUDCD1,
PAK4, SEPTIN11, TMEM106B, RRP1, DBT, EPB41L5, SLC39A10, PRRC2A, APBA1, GHR, PPT2, ARHGAP22, CDC27, CYB5R4, CLIP2, ENC1, OSMR, TRIM35, SLC16A7, LOC162137, MAFF, ZDBF2, PPP2R3C, WDR1, TRAPPC2,
CEMIP, ERO1B, TMEM64, KCNK1, ZFAND1, ZNF804A, PLEKHA3, TPBG, SLC44A2, GZMB, CCN3, SLC39A13, RGS4, TENT2, SYNM, FSD1, DHPS, LPAR3, KIZ, SH3BGRL2, CNTN3, PFDN2, TCEAL3, CDC42SE2, SCRN1,
LASP1NB, SNRPB, MAN2A1, THSD4, MCUR1, TMEM45A, BCAS4, PDGFRL, MTURN, TSPAN11, MMP1, ADGRG6, MRC2, ANK2, SLC28A3, LOC100130938, SLC16A14, DHRS11, RAB14, TRPS1, WDR3, TRPT1, BOLA3-DT, MYG1, SET,
LINC01963, SHFL, EIF3G, BCAR3, C5orf22, FADS3, CENATAC, PLAT, ICAM5, IRF7, ENO2, FRMPD4, CYGB, TEX10, IER3IP1, DHX33, INSIG2, THAP1, MCM3AP-AS1, SCRN2, FAM171B, CERK, GRB10, COMMD7, NFS1,
IVL, CRYZ, TMF1, EIF2S1, USP38, KCNT2, FZD6, SCN3A, TMED5, HNRNPC, CYTL1, TERF1, ORC2, USP14, MEF2C, SLC35E3, ATPAF1, MYPN, ATP5MC1, ADRB2, PCDH18, SEPTIN7, IQGAP2, SSTR1, SLITRK6,
CLDN8, F2RL2, PDLIM7, STAMBP, EOGT, PHTF2, SPAG1, AKTIP, CNST, FAF1, SLC25A6, NRG1, CUL4B, IFI35, MKRN2, LOC646214, TYRO3, STEAP2, SAMD4A, TRPC6, LOC728392, FGD5-AS1, FIG4, NCF2, ACSL3,
GPC6, SMIM15, MAP2K3, ERLIN2, VAMP7, FRY, TRIM55, TMEM154, FMN2, ARNT2, HK2, MGARP, SLC9A6, TRAP1, ANKRD34C, SLC25A32, GCLM, SCIN, DAD1, COQ3, AXL, SELENOT, TBXAS1, RNF227, MTRF1,
CORO1C, ZRANB2, PHKA1, CDCA7L, HSD17B6, ARMC9, MTMR4, SECISBP2, POLR3B, ARFGAP3, ZNF281, DTD1, MRPL28, PYDC1, PSIP1, VGLL4, CHMP2B, MRPS17, SPRYD7, DPH5, BORCS7, LINC00513, LOC100129935, KRAS, ANXA11,
ELK1, L3HYPDH, CHCHD6, SMAD5, PRAF2, DCAF10, C11orf58, PAICS, JADE2, NOLC1, SLC18B1, HEXIM1, DLG3, TCF4, DAZAP2, ALG2, RBIS, ITGA8, GREM2, PFN2, PEG10, ZNHIT6, MCU, IPO4, STXBP1,
PPIG, TMEM170B, EREG, SLC22A5, RNF112, LHFPL2, TRO, ABCD3, NAP1L5, SYT11, RBM18, HADHA, BICC1, MMUT, COX11, STK32B, GPR176, SNHG3, TMEM167A, BAALC, SHANK2, KCNQ5, DTX4, DNAJC16, FGFR1,
NKIRAS1, DUSP6, LINC01549, PMPCB, SEMA5A, DNAJC3, ZNF542P, BCKDK, STAT1, PSMA5, TAOK3, PACRGL, C1orf87, MET, FAM8A1, DPP8, INHBA, TMEM134, CYFIP2, PHLPP1, ATP6V0A2, SCN2A, B3GALNT1, CKMT2-AS1, PSMB8,
LYPD1, CCBE1, RBPJ, THAP5, LACTB, ABRACL, RANBP6, PODXL, TRNP1, SLC35F3, BCAS3, UPP1, SPTSSA, SLC4A4, CCDC9B, RETREG3, NOVA1, EMC4, MAP4K4, SSR1, ARHGEF2, CXCL5, NRAV, RNASEH1, BKGD,
GNL2, BTF3L4, RSAD2, ADIPOR2, NDUFV1, DHRS13, EIPR1, DEGS1, ARSJ, CEP70, ETS2, ANAPC10, SGCE, ALAS1, TEAD3, CABLES1, SLC25A22, EDN1, ATG2B, PKNOX2, LOC100506175, IGFBP3, ZNF33B, GLIPR1, SNHG16,
HBEGF, PCDH7, SERAC1, ODC1, SIPA1, MLX, DNAJC12, CCDC50, TCF12, GK, PIP4P2, MMP3, JKAMP, MATN3, SPTY2D1, FDX2, PAFAH1B1, SLC71A2, CXCL11, ADIPOR1, LRRC49, NEGR1, FARSA, TM2D1, H2AZ2,
POMGNT2, PRDM1, FOXN3, RAB3GAP2, SULF1, ALDOC, ETV4, TACO1, SNAPIN, FAR1, PSMG4, NRK, DNAJC10, QKI, PTGIR, RUSC1, MNAT1, HSD11B1L, DNAJC8, WDSUB1, MED9, MAP3K20, FAM217B, RIPOR3, ZNF287,
SLC12A4, TINF2, SMARCE1, HERC4, KLHL5, PTPN11, CHAC2, RGS19, CFAP263, PIK3R4, VAT1L, FGF5, NTS, NAV3, SMTN, SLC35B4, CREG1, MXI1, ANXA3, WDFY2, RGS5, MTNAP1, NOP16, COPS8, NAP1L3,
DESI2, SEC11A, VASN, BST2, AJUBA, TXNDC16, PLAUR, PLCD1, STIM1, ASAP1, ATP6V0E2, FMN1, CNN3, ZDHHC13, EML2, RPRD1A, MRPL35, TLN1, MAP3K12, ADAM19, KIRREL3, GDI1, NAT10, B3GNT5, TMX3,
ARL6IP6, MAP3K7, YAE1, MRRF, TMEM192, THNSL1, CCT6A, FAM216B, SNX24, COL6A1, GDF15, EDEM1, HIGD1A, PITRM1, LONP1, CAMK2N1, ZFYVE27, LHFPL6, CEP104, LRRN3, EXOSC6, MRPL20, CPSF2, BMP2, MEST,
FHOD3, GOPC, FKTN, SLC41A1, C17orf67, IL12A, SLC36A1, TBC1D24, FAHD2A, LOC100130691, OSBPL1A, CDC42EP1, SLC4A2, IDI1, SDC2, CCDC90B, USP53, AIMP1, HDGFL3, LINC00520, SLC38A1, MPC1, HSD17B2, ACADSB, STYX,
BTBD10, HYI, ADCY6, ZKSCAN2, PI4K2B, NTF3, DESI1, ABHD6, GPRASP1, CCNB3, HLTF, HSD17B14, MEA1, DAB2IP, PRDM8, TMEM156, ARHGEF6, NECTIN3, SEMA4F, ATP1B3, HCG18, STX6, HSPBP1, KANK2, ZNF32,
BORCS8, ZNRF1, TLCD3A, UBAP2, RASSF2, NUMB, CLCN4, CPT1C, KRR1, SOX9, VPS37A, LMBR1, PIK3C3, GDF11, DHCR24, CPSF4, PABPC1L, FIBIN, PRKD1, FERMT1, SRSF6, TSNAX, SHROOM3, FADS1, IFT56,
DKK2, TMEM41A, SGMS2, DNAJC11, ADCY3, ARHGEF28, PRDX1, MRPS35, LIF, DEFB124, PDK1, SYTL2, NFXL1, IRS1, DUSP5, LINC00485, CRTC3, WFDC1, NCOR1, CLUH, EFNB2, PURB, CD46, MICU1, MLPH,
JTB, NEFH, SLC25A30, NGLY1, HSPA9, METAP1, IER2, MAN2A2, MLST8, CCDC106, ANO4, ARHGAP24, BPHL, RPRD2, GHITM, ATP7B, TAF1B, LINC00839, ZNF721, AK5, ATP6V1G2, CREBL2, PPM1K, TMEM38B, TRHDE-AS1,
DPYSL3, TTI2, ACAT2, FEZ2, AP3M1, HGF, MGAT5, DDX21, PWP2, PRKAR2B, FAM216A, PRRX1, CCDC68, NKIRAS2, F3, NAB2, EHD2, MRPL9, GABRA5, SOX6, RPUSD4, SDAD1, IMPDH2, MRPS31, MCAM,
PAQR3, CYCS, MOCS1
